# PGR KO MOUSE GSE39920 CREEDSID GENE 3080 DOWN

Organism: Mus musculus (genes given as human orthologs)
Source: ChEA3 benchmark signatures
Content: genes that go down after a single transcription factor is knocked out, knocked down or overexpressed (GEO study)

Genes (216):
NR4A1, CD9, ATP9A, DVL2, RPS6, DDAH2, NICN1, GSTO1, SOX4, PNMT, RPLP0, RPS26, ATP1B3, PDZK1IP1, EMD, LIMS1, ZBTB16, PLAC8, RPL37, MDK, PAM, PHF5A, NDE1, CALM1, FARS2,
ABRACL, F2R, SERINC3, TMEM119, ADIPOR2, OMP, EGLN2, COX5B, RPL22L1, TRADD, BIRC6, CLDN3, MRPS7, GSTM2, RPS24, BASP1, RPS2, TXNRD3, CACNA1B, LHB, ACOT7, ACTA2, COL1A1, HOXA11, RAMP1,
CNN3, ACTC1, HTT, CALCA, LMO4, COX7C, HNRNPL, GTPBP2, PDLIM1, RBM15, EEF1A1, SPRR1B, TSKU, G6PC3, WDR1, UQCRH, MT2A, POSTN, TPM1, SPARC, PEX11A, RACK1, TUBA1A, COL1A2, HBEGF,
RPL21, SLC39A4, ATOX1, KCTD12, VPS26B, HSP90B1, CAPRIN2, PTCH1, CKB, TGFB1I1, GSTM1, CYSTM1, RPL10A, NPL, MYH11, SMOC1, SERPINH1, XPNPEP1, PSD, SURF4, ACOD1, COLQ, WBP2, MME, SLC25A11,
IER3, HOXA10, ADH5, RPL37A, MED22, RPL41, COL5A2, CTSD, THAP4, BCL3, COL3A1, ANXA1, POLM, RPL23A, ST6GALNAC2, RPL10, LUM, MSRB1, TBXA2R, ANXA2, LRP2, H2BC4, LGALS1, ACAA2, GSTM3,
TMSB4X, PLET1, IL15RA, TMEM165, PLK3, PCOLCE, COL6A3, IVNS1ABP, RPL7, SMOC2, BTF3L4, HDC, CAVIN3, TPT1, BGN, S100A10, COL15A1, NPM1, HMGCS2, ACTB, PTMA, HOPX, RHOA, DSTN, RPS15A,
MT1A, CYC1, S100G, SLC25A4, MED27, SNRPD2, SEC23B, CHMP6, RGS2, LAPTM4A, SCT, RPS28, GPX2, MYADM, SNRPB, SLC2A3, CNN1, COL9A1, DES, HIF1A, IHH, RBFOX2, CALB1, RDX, TWIST2,
COX6A1, MYL9, RBP1, ACTG2, MTFR1L, TAGLN, MYD88, GOT2, MMP14, SEMA6C, SELENOF, SH3BGRL, CD14, PDGFRA, DMPK, MYPOP, ACTA1, COX17, PCP4, DSCAML1, RPL3, PLPPR2, COPB2, RPL7A, PLA2G10,
ACTG1, IGF1, GALM, DPT, MYLK, RCN1, B2M, CREB3L1, RPL5, SOX17, ETNK1, INPP4A, SHKBP1, RPL13A, PDLIM3, KLHL9
